Organism: Homo sapiens
Source: Enrichr library LINCS L1000 Chem Pert
Set type: genes differentially expressed after treatment with a drug or compound
Resource: https://clue.io/

Up-regulated or higher (37):
- GM2A (ganglioside GM2 activator)
- PDIA5 (protein disulfide isomerase family A member 5)
- ZP2 (zona pellucida glycoprotein 2)
- POLR1HASP (POLR1H antisense, pseudogene)
- COL4A3 (collagen type IV alpha 3 chain)
- KCNJ12 (potassium inwardly rectifying channel subfamily J member 12)
- FOXM1 (forkhead box M1)
- KLHL20 (kelch like family member 20)
- IGFBP1 (insulin like growth factor binding protein 1)
- AP2B1 (adaptor related protein complex 2 subunit beta 1)
- CYP4F3 (cytochrome P450 family 4 subfamily F member 3)
- PKLR (pyruvate kinase L/R)
- NALF2 (NALCN channel auxiliary factor 2)
- COIL (coilin)
- ZYX (zyxin)
- GMFB (glia maturation factor beta)
- EPHX2 (epoxide hydrolase 2)
- FKBP1A (FKBP prolyl isomerase 1A)
- EYA2 (EYA transcriptional coactivator and phosphatase 2)
- COA1 (cytochrome c oxidase assembly factor 1)
- ENDOU (endonuclease, poly(U) specific)
- OGT (O-linked N-acetylglucosamine (GlcNAc) transferase)
- ACAA2 (acetyl-CoA acyltransferase 2)
- SMYD3 (SET and MYND domain containing 3)
- ANK2 (ankyrin 2)
- ITGBL1 (integrin subunit beta like 1)
- KCNK5 (potassium two pore domain channel subfamily K member 5)
- TCF12 (transcription factor 12)
- PRY (PTPN13 like Y-linked)
- GAP43 (growth associated protein 43)
- KAT7 (lysine acetyltransferase 7)
- RASA1 (RAS p21 protein activator 1)
- APOE (apolipoprotein E)
- ZNF362 (zinc finger protein 362)
- PLPBP (pyridoxal phosphate binding protein)
- ZSCAN12 (zinc finger and SCAN domain containing 12)
- ATP6V0A1 (ATPase H+ transporting V0 subunit a1)

Down-regulated or lower (73):
- NCK1 (NCK adaptor protein 1)
- CHPF2 (chondroitin polymerizing factor 2)
- CLIP3 (CAP-Gly domain containing linker protein 3)
- GRWD1 (glutamate rich WD repeat containing 1)
- EPS15 (epidermal growth factor receptor pathway substrate 15)
- CLDN7 (claudin 7)
- FAM120A (family with sequence similarity 120 member A)
- RAI14 (retinoic acid induced 14)
- CDC14B (cell division cycle 14B)
- ASMT (acetylserotonin O-methyltransferase)
- SLC19A4P (solute carrier family 19 member 4, pseudogene)
- BCL7A (BAF chromatin remodeling complex subunit BCL7A)
- HDGFL3 (HDGF like 3)
- CHRNA4 (cholinergic receptor nicotinic alpha 4 subunit)
- APMAP (adipocyte plasma membrane associated protein)
- ATP5PO (ATP synthase peripheral stalk subunit OSCP)
- ABHD2 (abhydrolase domain containing 2, acylglycerol lipase)
- DIMT1 (DIM1 rRNA methyltransferase and ribosome maturation factor)
- WIPF2 (WAS/WASL interacting protein family member 2)
- EP400 (E1A binding protein p400)
- APOL5 (apolipoprotein L5)
- PUM2 (pumilio RNA binding family member 2)
- CEBPE (CCAAT enhancer binding protein epsilon)
- KXD1 (KxDL motif containing 1)
- STUM (stum, mechanosensory transduction mediator homolog)
- EPS8L1 (EPS8 signaling adaptor L1)
- NOL7 (nucleolar protein 7)
- RFC2 (replication factor C subunit 2)
- COL11A2 (collagen type XI alpha 2 chain)
- BNC2 (basonuclin zinc finger protein 2)
- PLPP1 (phospholipid phosphatase 1)
- HUWE1 (HECT, UBA and WWE domain containing E3 ubiquitin protein ligase 1)
- APOOL (apolipoprotein O like)
- APBA1 (amyloid beta precursor protein binding family A member 1)
- CSNK1A1 (casein kinase 1 alpha 1)
- DPP4 (dipeptidyl peptidase 4)
- C1orf35 (chromosome 1 open reading frame 35)
- SLC14A2 (solute carrier family 14 member 2)
- DNAH17 (dynein axonemal heavy chain 17)
- DUOX2 (dual oxidase 2)
- NFATC4 (nuclear factor of activated T cells 4)
- EDA (ectodysplasin A)
- HCG4B (HLA complex group 4B)
- EIF2B3 (eukaryotic translation initiation factor 2B subunit gamma)
- MPC2 (mitochondrial pyruvate carrier 2)
- ARIH1 (ariadne RBR E3 ubiquitin protein ligase 1)
- SGCB (sarcoglycan beta)
- ACTL8 (actin like 8)
- DNASE2 (deoxyribonuclease 2, lysosomal)
- DNAJA2 (DnaJ heat shock protein family (Hsp40) member A2)
- ARHGAP33 (Rho GTPase activating protein 33)
- DOCK6 (dedicator of cytokinesis 6)
- HLA-DMA (major histocompatibility complex, class II, DM alpha)
- CHRNA3 (cholinergic receptor nicotinic alpha 3 subunit)
- CLTA (clathrin light chain A)
- DMWD (DM1 locus, WD repeat containing)
- CEND1 (cell cycle exit and neuronal differentiation 1)
- CLDN15 (claudin 15)
- ENPP1 (ectonucleotide pyrophosphatase/phosphodiesterase 1)
- RRN3 (RNA polymerase I transcription factor RRN3)
- ATP6V0E1 (ATPase H+ transporting V0 subunit e1)
- ATG3 (autophagy related 3)
- FKBP14 (FKBP prolyl isomerase 14)
- CIB2 (calcium and integrin binding family member 2)
- AP1M2 (adaptor related protein complex 1 subunit mu 2)
- FASN (fatty acid synthase)
- BMP10 (bone morphogenetic protein 10)
- CDK5RAP3 (CDK5 regulatory subunit associated protein 3)
- NOVA2 (NOVA alternative splicing regulator 2)
- EPOR (erythropoietin receptor)
- HBB (hemoglobin subunit beta)
- ERN1 (endoplasmic reticulum to nucleus signaling 1)
- EPS8L2 (EPS8 signaling adaptor L2)

Gene set: CPC004 HCC515 6H-r(-)-2,10,11-trihydroxy-n-propyl-noraporphine-10.0
